Levobupivacaine (hydrochloride)_HS-578T
Homo sapiens, Harmonizome dataset Tahoe Therapeutics Tahoe 100M Perturbation Atlas

Levobupivacaine (hydrochloride) perturbation in HS-578T cell line (Tahoe Therapeutics)

Set type: drug perturbation
Association: gene-drug perturbation associations by differential expression of gene following drug perturbation
Measurement: gene expression by RNA-seq

Increased expression (100):
IGFBP3, NDRG1, RACK1, RPL35A, VEGFA, EEF2, YBX1, FTH1, TRIO, RPS6, PJA2, KCNMA1, FLNA, HNRNPA2B1, RPL30, DDIT4, GOLGA4, RPL7, B2M, RPL3, RBPJ, RPL11, RPL17-C18orf32, RPL13A, FTL,
MXI1, ZNF292, CADM1, CAMTA1, CAVIN1, ARRDC3, RPS2, RPS12, RPS8, SF3B1, RAB6A, DDOST, RSRC2, CABIN1, NAV2, HSPD1, YWHAQ, PABPC1, STC2, SLC6A6, CCNL1, HYOU1, ADM, ERO1A, SERF2,
RPL12, BZW1, RPS19, STT3A, TIMP3, ATP13A3, RPL26, CDC27, PTPRJ, RPS4X, RPL37, FMNL2, SPAG9, NCKAP1, RPL23, RPL37A, MARCHF6, POSTN, NACA, PDE10A, RERE, KLF7, RPS15A, GARS1, PDE8A,
FAM13A, KPNB1, RPL34, UBA6, DSPP, WSB1, TPR, FNBP1L, RNF145, SH3BGRL3, RLF, OPTN, FOSL1, RPLP1, BHLHE40, MKI67, MALT1, BUB3, HILPDA, MRPS6, CCDC88A, ATG3, KLHDC10, RNF168, HNRNPA1

Decreased expression (100):
GAPDH, COL1A1, VIM, CD44, PLOD2, SPARC, UBC, HSPA5, ENO1, ASPH, HSP90B1, SERPINE1, EXT1, COL1A2, FNDC3B, NKAIN3, AHNAK, PSD3, COL6A3, FBN1, CDH13, ZBTB20, P4HB, LDHA, FN1,
INHBA, IL6ST, WWTR1, PKM, CXCL8, CALU, COL5A1, GLIS3, HMGA2, CLIC4, DPYD, RPS27A, LTBP1, MBNL1, CANX, LAMC1, SLC4A7, IL6, PDLIM5, IER3, HSP90AB1, MAP1B, NAV1, CALR, SLC38A2,
DCBLD2, ITGA2, OSMR, ST3GAL1, ATXN1, PDIA4, TRPS1, CALD1, SPDYA, PICALM, HLA-B, MAGI2, TIMP1, CTNNA1, TMSB10, NOTCH2, COL3A1, VCL, NRP1, JUN, FAT1, CNTN5, ZSWIM6, VMP1, RIGI,
TFPI, COL7A1, GBE1, MT1X, NPM1, PDIA3, ASAP1, GNB1, ZNF644, PHLDA1, EIF4A1, PTK2, LHFPL2, APP, DPYSL2, FER, ZFPM2, SMYD3, SDC2, COL6A1, VPS13B, TPM1, GSK3B, POTEF, MAML2
